# IFNG-MCF7

Organism: Homo sapiens
Source: Enrichr library LINCS L1000 Ligand Perturbations
Set type: genes differentially expressed after treatment with a ligand
Resource: https://clue.io/

Up-regulated or higher (132):
- ADA (adenosine deaminase)
- ANPEP (alanyl aminopeptidase, membrane)
- APOL1 (apolipoprotein L1)
- APOL2 (apolipoprotein L2)
- APOL3 (apolipoprotein L3)
- APOL6 (apolipoprotein L6)
- BST2 (bone marrow stromal cell antigen 2)
- BTN3A1 (butyrophilin subfamily 3 member A1)
- BTN3A2 (butyrophilin subfamily 3 member A2)
- BTN3A3 (butyrophilin subfamily 3 member A3)
- C1S (complement C1s)
- C3 (complement C3)
- CASP1 (caspase 1)
- CASP7 (caspase 7)
- CBR3 (carbonyl reductase 3)
- CCN3 (cellular communication network factor 3)
- CD2 (CD2 molecule)
- CD3D (CD3 delta subunit of T-cell receptor complex)
- CD74 (CD74 molecule)
- CD99 (CD99 molecule (Xg blood group))
- CEBPD (CCAAT enhancer binding protein delta)
- CFB (complement factor B)
- CFI (complement factor I)
- CLEC2B (C-type lectin domain family 2 member B)
- CXCL10 (C-X-C motif chemokine ligand 10)
- CXCL8 (C-X-C motif chemokine ligand 8)
- CXCL9 (C-X-C motif chemokine ligand 9)
- DDX60 (DExD/H-box helicase 60)
- EMP1 (epithelial membrane protein 1)
- FKBP11 (FKBP prolyl isomerase 11)
- FOXO1 (forkhead box O1)
- GBP1 (guanylate binding protein 1)
- GBP2 (guanylate binding protein 2)
- GCH1 (GTP cyclohydrolase 1)
- GJA1 (gap junction protein alpha 1)
- GLUL (glutamate-ammonia ligase)
- GPNMB (glycoprotein nmb)
- GPRC5A (G protein-coupled receptor class C group 5 member A)
- HCP5 (HLA complex P5)
- HEBP1 (heme binding protein 1)
- HERC5 (HECT and RLD domain containing E3 ubiquitin protein ligase 5)
- HLA-A (major histocompatibility complex, class I, A)
- HLA-B (major histocompatibility complex, class I, B)
- HLA-C (major histocompatibility complex, class I, C)
- HLA-DPA1 (major histocompatibility complex, class II, DP alpha 1)
- HLA-DPB1 (major histocompatibility complex, class II, DP beta 1)
- HLA-DQA1 (major histocompatibility complex, class II, DQ alpha 1)
- HLA-DRA (major histocompatibility complex, class II, DR alpha)
- HLA-DRB1 (major histocompatibility complex, class II, DR beta 1)
- HLA-E (major histocompatibility complex, class I, E)
- HLA-F (major histocompatibility complex, class I, F)
- HLA-G (major histocompatibility complex, class I, G)
- ICAM1 (intercellular adhesion molecule 1)
- IDO1 (indoleamine 2,3-dioxygenase 1)
- IFI16 (interferon gamma inducible protein 16)
- IFI27 (interferon alpha inducible protein 27)
- IFI35 (interferon induced protein 35)
- IFI44 (interferon induced protein 44)
- IFI44L (interferon induced protein 44 like)
- IFI6 (interferon alpha inducible protein 6)
- IFIH1 (interferon induced with helicase C domain 1)
- IFIT1 (interferon induced protein with tetratricopeptide repeats 1)
- IFIT3 (interferon induced protein with tetratricopeptide repeats 3)
- IFIT5 (interferon induced protein with tetratricopeptide repeats 5)
- IFITM1 (interferon induced transmembrane protein 1)
- IFITM3 (interferon induced transmembrane protein 3)
- IGKC (immunoglobulin kappa constant)
- IGL (immunoglobulin lambda locus)
- IL32 (interleukin 32)
- IQGAP1 (IQ motif containing GTPase activating protein 1)
- IRF1 (interferon regulatory factor 1)
- IRF7 (interferon regulatory factor 7)
- IRF9 (interferon regulatory factor 9)
- ISG15 (ISG15 ubiquitin like modifier)
- ISG20 (interferon stimulated exonuclease gene 20)
- KLHDC2 (kelch domain containing 2)
- LAMP3 (lysosome associated membrane protein 3)
- LGALS3BP (galectin 3 binding protein)
- LMO3 (LIM domain only 3)
- MDK (midkine)
- MELK (maternal embryonic leucine zipper kinase)
- MFAP5 (microfibril associated protein 5)
- MGP (matrix Gla protein)
- MT1X (metallothionein 1X)
- MT2A (metallothionein 2A)
- MUC1 (mucin 1, cell surface associated)
- MVP (major vault protein)
- MX1 (MX dynamin like GTPase 1)
- NAT1 (N-acetyltransferase 1)
- NMI (N-myc and STAT interactor)
- NNMT (nicotinamide N-methyltransferase)
- NPEPL1 (aminopeptidase like 1)
- OAS1 (2'-5'-oligoadenylate synthetase 1)
- OAS2 (2'-5'-oligoadenylate synthetase 2)
- OAS3 (2'-5'-oligoadenylate synthetase 3)
- OPTN (optineurin)
- PARP12 (poly(ADP-ribose) polymerase family member 12)
- PHF11 (PHD finger protein 11)
- PLAAT4 (phospholipase A and acyltransferase 4)
- PMAIP1 (phorbol-12-myristate-13-acetate-induced protein 1)
- PSD3 (pleckstrin and Sec7 domain containing 3)
- PSMB10 (proteasome 20S subunit beta 10)
- PSMB9 (proteasome 20S subunit beta 9)
- PSME1 (proteasome activator subunit 1)
- RCAN1 (regulator of calcineurin 1)
- RIGI (RNA sensor RIG-I)
- RSAD2 (radical S-adenosyl methionine domain containing 2)
- RTP4 (receptor transporter protein 4)
- SDC2 (syndecan 2)
- SERPING1 (serpin family G member 1)
- SHFL (shiftless antiviral inhibitor of ribosomal frameshifting)
- SOD2 (superoxide dismutase 2)
- SP100 (SP100 nuclear body protein)
- SP110 (SP110 nuclear body protein)
- SP140L (SP140 like nuclear body protein)
- STAT1 (signal transducer and activator of transcription 1)
- STAT3 (signal transducer and activator of transcription 3)
- TAP1 (transporter 1, ATP binding cassette subfamily B member)
- TAPBP (TAP binding protein)
- TFPI (tissue factor pathway inhibitor)
- TIMP3 (TIMP metallopeptidase inhibitor 3)
- TNFAIP3 (TNF alpha induced protein 3)
- TNFSF10 (TNF superfamily member 10)
- TNS3 (tensin 3)
- TRAC (T cell receptor alpha constant)
- TRBC1 (T cell receptor beta constant 1)
- TRIM22 (tripartite motif containing 22)
- TRPM4 (transient receptor potential cation channel subfamily M member 4)
- UBE2L6 (ubiquitin conjugating enzyme E2 L6)
- WARS1 (tryptophanyl-tRNA synthetase 1)
- XAF1 (XIAP associated factor 1)
- ZBTB16 (zinc finger and BTB domain containing 16)

Down-regulated or lower (174):
HOXA5, SFRP1, HBB, SPAG1, PLEKHB1, SORL1, SRPX, LGALS1, SCG5, GALC, IRAG2, ACTC1, GABRP, KRT14, SIK1, SPRY2, PTN, CRYAB, CKM, ADO, CTSV, MTERF3, YTHDF1, FERMT1, QPCT,
TBCB, MS4A1, GRWD1, FIS1, OLFM4, MTSS1, DES, SMAD3, TRA2A, VDAC1, NXN, SNAI2, KCNN4, SOX4, COL4A3, GSE1, NFATC3, ASAH1, RBP1, HPRT1, G0S2, S100A12, AMOTL2, HES1, PUF60,
ENC1, VNN1, NTRK2, GATM, DUSP11, BCHE, KCNMA1, TLE1, TESC, SMAD6, FLNC, FLNA, RNF167, IRS1, SECISBP2L, SLC16A3, AMIGO2, TCN1, ATP8A1, KRT7, ST6GALNAC2, MAN1C1, S100A8, MARCKS, PHLDA1,
WLS, CAMK2N1, CRYM, ITGAM, BMP6, PIP5K1B, ID3, PAEP, PDE2A, STAG2, RPS21, KLF10, NDUFB2, PCYOX1L, CDK14, NR2F1, PPP2R5E, SCGB2A2, DEFA4, SUPV3L1, PLPPR1, LOXL1, PLCB4, ANO1, TOX3,
KRT23, HDAC4, SDC1, S100P, LYPLA1, LCN2, TPM1, SOX9, NPTX2, SATB2, ZC2HC1A, CCDC85B, S100A9, PRKACB, LHX2, HSPA6, CXCL12, CD24, CAPN6, GCA, PROM1, SLC39A8, HEY1, BPI, DACH1,
NEB, MTA1, CASP10, FOXG1, KLK11, HDGFL3, MUC5B, CDC42EP3, ACTN1, FLRT2, G3BP1, TTN, TUBA4A, FLRT3, FMO2, ATP2B1, CCNE2, FXYD6, MEST, DNAJC12, SMAD7, KAT6B, CSTA, TGFA, OXR1,
LAP3, ENO3, PLAAT1, PRNP, DEPTOR, PCNA, IER5, MB, NRIP1, PLK2, LAPTM4B, SCGB2A1, FSCN1, LRRC17, MYRF, ZNF185, SCGB1D2, F8, AZU1, CCND2, PKIA, NPIPB3, EEF1D, ATP1B1
